Set: GSE135030 11 V 7 FLUDARABINE HUMAN
Species: Homo sapiens
Database: Enrichr library RummaGEO DrugPerturbations 2025
Study: GSE135030
Set type: genes differentially expressed after treatment with a drug or compound
Resource: https://rummageo.com/

Up-regulated or higher (1092):
SHISA4, LARGE1, APLP2, TRIM24, COMMD2, GRAMD4, SELENON, UBD, HIP1R, ABHD6, ZNF554, ORAI3, CERCAM, PRAME, BCHE, ZNF532, NSMF, TSTD1, TWSG1, WNK3, MAB21L1, TPRA1, UTS2, MARVELD2, RIN1,
SMPDL3B, PSTPIP1, TMEM229B, MZB1, DERA, KCNIP2, NCKAP5L, PIK3R6, HTR2C, FRAT2, LAMC1, GIT1, FBXO32, CHPT1, GCH1, EZHIP, ZNF358, SLC49A4, AHDC1, GGA1, SLC12A4, EVC2, UBP1, DRAM1, F5,
SPIC, ASMTL, DVL3, GTF2IRD1, SAC3D1, PTGIR, NATD1, ACER2, FOXP2, USP27X, GLS2, TTC7B, RRAD, PNPLA2, LTBP4, ARHGAP44, JSRP1, INPP5F, HES2, HAO2, OCLN, TNS1, ORMDL3, ZG16B, PPM1D,
FATE1, MAN1A1, RASAL1, VANGL2, ZNF112, TMEM120A, SLC26A11, QSOX1, STING1, CCDC120, CARMIL3, PDE4A, STOM, ATP2B3, KLHL6, CYS1, EPHA3, HIP1, SPRY1, VPS37B, ZFYVE1, ATF3, GCLC, SEMA3B, SYN1,
IDH2, MAP3K4, IGFBP4, GAS6, ANKFN1, LIF, LAMP3, THNSL2, GLIS2, RORA, ADRB1, APLP1, UNC5A, TLE4, ZSCAN5A, EPHA4, HECTD2, SLC35E4, ADAM15, PHYHD1, DSTYK, FZD2, SLC5A5, KLLN, CRLF2,
TBC1D10B, CLIC4, ITGB1, LARP6, ATF5, FCHO1, NTPCR, CD83, APTX, CHST6, ITPKC, NCALD, SELENOM, MICAL3, IL17B, NCEH1, BBOX1, SCAMP5, GNAZ, TRIM4, NCF4, B4GALNT1, KATNAL1, GIGYF1, PLXNB3,
PXYLP1, TRIM3, CNGB1, MERTK, CAMSAP3, PHACTR4, ZNF660, ZSCAN4, TEX13D, CRYM, SMAD5, SPNS1, IGSF8, USP20, PIGX, KLHDC7A, YPEL3, TRAPPC4, BAG3, LZTFL1, DSTN, ITGA1, ARSK, KDM5B, SALL2,
TRIM55, HERC5, CHURC1-FNTB, BMP1, ENKD1, PRAP1, GAB2, ST3GAL5, GNB2, ABCA1, SLC37A1, RHOB, PACS2, VPS37D, ADAM23, ZNF862, TIMMDC1, MARCKS, DUSP2, DNAJB11, PEAK1, TRIM11, FRMPD2, ITPK1, ZNF253,
CELSR2, PHACTR1, RASGRP4, PRRX1, GPR173, WARS1, STEAP1, HSPA1A, UMPS, MELTF, TIGIT, ULK1, KCNN4, NEXMIF, HAPLN3, CTSE, PKIG, IRF1, FHL2, CILK1, TMT1A, MTURN, DNAAF3, EPB41L5, STRADB,
WFS1, MXD4, PLXNA1, TCAIM, LMO7, CD274, CCDC187, SLC38A1, RGS9BP, SLC2A5, CLBA1, PCDH18, ZNF525, C6orf89, BEX4, QTRT1, SLC22A31, SERTAD2, EMB, IP6K2, GRHL3, MACO1, INSR, RNF19B, FCGR2B,
USP13, GLUL, PLCB1, PLCXD1, RAB11FIP3, SNN, LLGL2, SLC24A1, NGRN, USP43, PPP1R14A, NIBAN2, PPP1R26, PLXND1, BCL6, CPXM1, ZNF100, SMG9, CES5A, PGM2L1, GPR153, KDM5C, MEIS2, NYNRIN, KLF8,
GATA3, PHGDH, TOM1L2, CCDC50, UTS2R, SNTA1, GSDME, KCTD11, TMEM132A, ITGB8, DENND2B, ETV7, PPP4R3C, RTP1, SLC6A6, FKBP10, NSG1, ZNF213, OTOGL, IQCE, CD300C, LTBR, MAP1B, ADAMTS7, SH3YL1,
TTC39B, TOB1, CCR7, PKD1, LRP6, ITPR3, SEMA4G, ARHGAP24, TMEM54, GBP6, MDGA1, CCDC152, CHRNB1, PLEK2, SLC39A4, ALPK1, C11orf24, TCTN1, STEAP2, OTX1, OAT, FERMT2, LRP5, DHRS2, CGB2,
KIFAP3, NCF2, LRP3, SEC22A, ECHDC3, FNDC3B, PDE4B, RNASE7, SLC44A5, BMPR1A, MFGE8, DYRK1B, LY6D, ARHGEF28, STAT2, CPNE7, OLFML2A, BRPF3, DGKZ, PKN3, GYPE, PLOD2, SOD2, NFKBIZ, GPRC5C,
SLC25A29, MICAL2, RNF40, AMOTL1, MSANTD3, PLEKHG5, RASSF4, ZNF208, AQP9, IL23A, CFP, EPPK1, FGFRL1, DIPK2A, PLPP5, NLGN2, ZNF736, CADM4, PRNP, ENPP7, ZNF165, GPC1, CLMN, SIAE, GCC2,
INAFM2, MAPRE3, TSPAN1, SORCS2, UTS2B, EDNRB, PRKCA, ABCG1, TENM1, TMEM176A, LRRC49, IRF5, LRCH2, SDCBP2, CEBPB, PDLIM7, PRR9, IGSF3, TCEA2, OR2I1, MAL2, PPP2R3B, IL4R, MDFI, HLA-DRB3,
ULK2, UBTD1, HSPA1B, BACE1, ANKRD13B, ADCY6, LTBP3, BTG1, SHISA7, ZNF561, ADGRL1, TLCD1, LRRC37B, TTYH2, AEN, ITPRIPL2, JAM2, DBR1, TKTL1, NKIRAS1, TMEM176B, ZNF219, SNX18, SPEF2, MICALL2,
PRKX, KDF1, TGFBR3, ELOVL6, GAREM2, TRIQK, LILRB4, PLA2G4C, DCP1B, FCHO2, MEX3A, PREB, CASP8, PITPNC1, PELI3, DCAF8L2, DDI2, MOCOS, FRY, ZBTB8A, LYLDT1, INPP1, ABCG4, TM7SF2, IFT80,
PRMT2, SIGLEC10, NEBL, DRC4, PHKG2, PAPOLG, ATP6V0B, AAK1, ADCY9, CHRNA6, IFT22, ADIRF, SMARCD3, NCS1, ALDH3A2, RAP2B, PELI2, BLVRA, HMOX1, SEMA6C, UXS1, NUDT16, UNC13A, PRR14, LGALS3BP,
PRKG1, AJUBA, ARHGAP6, PADI2, CD276, HINFP, MID1IP1, MGAT4B, RSPH3, ZNF880, RBMS2, ARSG, FOXO4, PON2, TRIM31, ZFYVE19, MAPK13, CDH10, FRMD6, ACVR2B, CFAP20DC, GDPD5, HSD3B7, CAND2, GADD45A,
GORAB, MOV10, GBP5, PBXIP1, NR4A1, GAD1, SGSH, CEACAM1, DNAAF9, IRX5, DGKH, FBN1, ARSD, DCUN1D1, C20orf204, OXTR, ATP2B4, ECE1, NAPRT, MARCHF9, P2RX4, CYGB, CST4, LCE1F, STRA6,
PLIN4, TCFL5, SEPHS2, NEMP1, SATB1, MDM2, CBFA2T3, TNFAIP2, CRTAC1, MARCHF8, MIB2, TMEM119, ZNF496, NAB2, GPSM1, C4A, ERBB2, TBL1X, SMCO4, SAMD14, ZNF841, CPNE2, DYNLRB2, C1D, FYB2,
RCBTB1, ACOT2, DOCK6, B4GALT4, ELAVL2, LLGL1, DZIP3, PLK2, IFT38, ATG2A, GRIN2D, ASTE1, KANK2, OGFRL1, COL5A1, PEX5L, DENND2D, SH2D1A, TSPAN14, HIC2, SPTBN2, SNX22, CYP4F2, PLPP3, PIGR,
OSBP2, FURIN, ERAP2, XIRP2, SHC1, LAMP5, TDO2, BDH1, HOMER3, HDAC11, NRXN2, ABCB9, MAP4K4, PIGQ, ZNF385A, SOX12, CCDC92, VDAC2, KRABD5, TMEM168, GLCE, KLF7, MLIP, TRIAP1, GFM2,
LAMB3, GBP2, CD226, EHBP1, SMTN, FOXO3B, PCDHA4, DNAJC14, KL, GMPPA, ADRB2, OASL, TXLNB, MYO1A, PLXNB1, FXR2, LIPE, ATP1B1, AMY2B, SLC23A1, TTC14, ZFP90, DTX3, SLC31A2, JUN,
RAB38, PXMP2, ARHGEF25, JARID2, ACSF2, TNFSF12, ZNF343, CEP170B, CTSF, POMZP3, PLAAT4, PXK, C4B_2, PTAFR, PLBD1, TP53INP2, ANKH, PGAP1, EMID1, SERTAD1, HID1, ATP2B1, FCGRT, LAMA5, SESN2,
NACC2, ESRRB, ERRFI1, HNRNPLL, OS9, CYB561, GPX7, ANO3, APOBEC3G, NR4A2, SIGLEC14, FBXO2, CMTM4, HSD3B1, HDGFL3, NUBP2, PCBP4, DNAJC5B, SERPINH1, ZNF639, PNKD, FDXR, MAP3K12, LGALSL, SERPINE1,
MANBA, HLA-DRB4, ACAD11, ATG3, MTCH1, PM20D1, RB1CC1, HDHD3, HMCES, C1orf198, ZNF486, PRKAB2, FBXL6, GSN, SIX4, USH1G, CEP120, TPRN, NDST1, SIAH2, MAGEB18, CBX2, SEMA4B, SLC35A5, DDB2,
NEURL3, GBP1, NDRG2, GTF3C1, PRXL2A, EGFL6, ATP8B2, IFIT2, CCDC74A, COQ8A, SH3BP4, CXCR5, FST, CSRNP2, ALDH1L2, SLC67A1, LDLRAD4, GAA, ZNF768, DCHS2, TMEM115, NETO2, ZBTB47, ANKRD50, CDIP1,
GPR183, GDF15, HIC1, PNMA1, PTPRJ, FZD5, NR2F6, ETV3, PTK7, E2F7, DNAI2, GBP4, FBXO22, ZNF717, CORO2A, HYOU1, PAQR7, DHRS7B, ADORA1, MAGEB6, KIF5A, REL, LCE1B, SELENOW, FEM1C,
ANKS6, LMNTD2, CALHM1, RAB13, CCP110, SMURF2, SEMA3F, DDIT3, IL1A, SLC29A3, NRSN2, SEC61A1, ENPP2, TRIP6, MED4, PLCD3, KLF9, TFDP2, ZNF764, GPR155, FOXC1, RTL6, RGPD8, MYRIP, NOL4,
CUL9, KRT86, B3GNT7, MBOAT7, REC8, ZBED3, MTCL2, C9orf78, EGFL7, FOXO6, DCBLD1, SAXO6, CD86, RHOBTB3, TCTN2, DRAXIN, CEL, CAMK1D, CTNND1, GNL1, PARP9, ID3, PRR5, CDPF1, ELMOD3,
SACK1H, CDC42EP4, KCTD6, PLEKHG6, EEIG2, SLC35G2, DHX58, SDC1, ARHGAP42, RECK, BCL2L14, LUZP4, MMP17, PHLDA3, POFUT2, GASK1B, CYRIA, UBASH3B, EPB41, SCGB1D1, KIF7, SBF2, RAB26, TSKU, ESYT2,
ZNF785, BATF, NECTIN4, JPH4, ROGDI, RYK, SPATA20, UNC13D, TP53I3, PCDHB9, H2AB1, ELF3, STEAP3, PGM3, TBC1D16, QPRT, ZNF629, ZXDC, DACT1, NLRP4, MAP4K5, RNF103, BUB1B-PAK6, USP35, GDF11,
STAT6, H1-10, CCND1, PARP6, DACT3, SPIRE1, PCNA, ZXDA, LRG1, P3H4, ASS1, BAZ2A, TGFB1I1, EMP2, TRIM71, ZNF440, ZBTB20, FUCA1, SRPK2, CXCL8, F12, GNA11, MUC13, FLRT3, PPFIBP2,
MUC5AC, AXIN2, CMTM3, TMEM170B, ARL4A, PLCXD2, OR51B5, FCRLA, IER3, PHETA1, TRIM9, PHLDB1, LDB2, CYP4F3, ABCC5, FBXO44, TARBP2, FUCA2, ZNF707, INKA2, PRLR, PFN2, ESPN, MBOAT2, SLC4A11,
LATS2, PRR20E, CD80, DEPP1, SOX18, KCTD13, PYGL, PTPRS, TMTC3, WDR35, ST3GAL4, ZNF697, TUBB6, PIDD1, BPIFB4, HOXA3, TNRC6C, DDR1, GAL3ST4, ABTB2, CEP126, SHF, PLA2G2D, SLC30A1, RPS6KA5,
RASGRF1, C1QL4, TGFBR1, XPC, TIMP1, PLEKHG3, CASTOR2, MRPL41, LMTK3, MORC4, NHSL3, LRATD2, SLC25A36, ABCA3, LCE1C, GCNT3, RETSAT, MDK, EDIL3, SLC60A1, VPS54, CHPF, SLC27A1, ZNF79, CKAP4,
ITLN2, DPYSL2, N4BP2L1, DBN1, TP53INP1, GSE1, IFT140, DENND1B, NTN1, HNRNPC, FAM114A1, ICAM5, CCL3L1, DNAJB5, CCL3, ADI1, THSD4, NAP1L2, STAC3, SLITRK5, SERINC5, KCNK1, CELSR3, BATF2, LMBR1,
FAM90A15, C4B, EYS, PRDM11, TAX1BP3, GOLIM4, ACSM4, NINJ1, TFG, LCE1E, RPS27L, ARMCX2, NFATC1, ACOT1, ENTPD6, PITPNM1, KIF21A, LPIN1, AARS2, KLHL23, PLS3, MRGPRE, NPHP3, MYADM, WIPI1,
SLC7A7, ZNF606, POU2AF3, PDE8A, ARMC5, RNF43, CCDC85C, KCNN1, FMR1NB, ATP6V1G2, PLXNB2, USP4, KHDRBS2, EHD3, CDKL5, ZEB2, VASH2, CHST7, ASB2, SOCS3, SPINT2, CCHCR1, LRRTM4, LIN7A, PGF,
LILRA1, AKR1C1, HLF, MMAB, TSPAN18, FZD8, CALCOCO1, PIK3AP1, KRTAP4-1, EDA2R, CYB5R2, TEKT4, MEGF8, CD63, MPST, NR1D2, WDR19, TSPAN3, ABTB1, BCAR1, SH3PXD2B, KPNA1, DAPK1, PUS10, TBC1D24,
KLF11, TMEM41A, PTPRC, TAB3, ZNF425, PSTPIP2, ZNF646, PLK3, ZBED1, DUSP15, ANKRA2, ACADVL, ID2, PTPRF, LRRC8B, BMF, ZNF503, SMOX, ZNF391, ARHGEF17, GM2A, SLC16A10, TNFSF13, GPRASP2, ITM2A,
RCN1, PTPRU, CREG1, IER5L, DNASE1L3, SNX33, PCYT1A, DLG5, HROB, RASGRP2, AGRN, MAP2K6, CACNB3, RTN1, P4HTM, GPRASP1, VAMP5

Down-regulated or lower (1643):
A4GALT, AARS1, ABCA12, ABCA6, ABCC1, ABCC4, ABCC9, ABLIM1, ABR, ACADM, ACBD7, ACHE, ACKR1, ACKR4, ACOD1, ACP5, ACTN1, ACTN4, ACTR2, ACTR3, ADA2, ADAM10, ADAM8, ADAP1, ADGRA3,
ADGRD1, ADGRE1, ADGRE5, ADGRG5, ADGRG6, ADGRL2, ADGRV1, ADSL, ADSS2, AFAP1L2, AFF2, AFMID, AGFG2, AGL, AGPAT3, AGPAT5, AIM2, AJAP1, AK1, AK2, AKAP6, AKNA, AKT2, AKT3, ALDH1L1,
ALOX5, ALOX5AP, ALPK2, AMPD3, AMZ1, ANK3, ANKRD13C, ANKRD27, ANKRD30A, ANKRD34A, ANKRD44, ANKS1B, ANLN, ANO5, ANOS1, ANP32A, ANXA1, ANXA11, ANXA6, AP1S3, APBB2, APELA, APOBEC3D, AREG, ARHGAP11A,
ARHGAP15, ARHGAP17, ARHGAP20, ARHGAP23, ARHGAP26, ARHGAP32, ARHGAP4, ARHGAP45, ARHGDIB, ARHGEF12, ARHGEF6, ARHGEF7, ARID1A, ARID1B, ARID3B, ARID5A, ARL10, ARMH3, ARPC1B, ARPC2, ARPC3, ARPC4-TTLL3, ARRB1, ASAH1, ASAH2B,
ASAP1, ASF1A, ASF1B, ASPM, ASXL1, ATAD2, ATAD2B, ATOX1, ATP10D, ATP1A2, ATP2A3, ATP6V1B2, ATP7B, ATP8A1, ATP9A, ATRX, ATXN1, ATXN7L1, AURKA, AURKB, AUTS2, B4GALT1, BACC1, BACE2, BACH2,
BASP1, BAZ1A, BCAR3, BCAT1, BCAT2, BCL11B, BCL2L11, BCL2L12, BCOR, BCR, BEND4, BEND5, BIRC5, BLK, BLM, BLNK, BMP2K, BMP5, BMP6, BMS1, BOP1, BPHL, BPNT1, BRCA1, BRIP1,
BTBD3, BTG2, BTK, BTN2A2, BUB1, BUB1B, BUD23, C12orf57, C12orf75, C14orf132, C5AR1, CABIN1, CABLES1, CACNA1D, CACNA2D1, CADPS2, CALN1, CAMK2D, CAMK4, CAP1, CAPN2, CAPZB, CARD11, CARNMT1, CASP2,
CBFB, CBL, CCAR2, CCDC141, CCDC144A, CCDC169-SOHLH2, CCDC22, CCDC28B, CCDC6, CCDC69, CCL28, CCM2, CCN4, CCNA2, CCNB1, CCNB2, CCND2, CCND3, CCNF, CCR6, CCSAP, CCSER1, CD164, CD19, CD28,
CD37, CD3E, CD4, CD52, CD53, CD6, CD7, CD74, CD79A, CD81, CD84, CD9, CD93, CD99, CDC20, CDC25A, CDC25B, CDC42BPA, CDC45, CDC7, CDCA2, CDCA3, CDCA8, CDH2, CDH8,
CDHR1, CDK1, CDK13, CDK14, CDK18, CDK5R1, CDK6, CDKAL1, CDKN2C, CELF1, CELF2, CENPA, CENPF, CENPI, CEP55, CEPT1, CFLAR, CGAS, CGNL1, CHAMP1, CHD1L, CHEK1, CHEK2, CHI3L2, CHRAC1,
CHST11, CHST2, CHSY1, CKAP2, CKAP2L, CLASP1, CLCN4, CLDN1, CLDN14, CLDN23, CLEC11A, CLEC17A, CLEC2D, CLIC6, CLN6, CLNK, CLPB, CLRN3, CLSPN, CLSTN1, CLSTN3, CMBL, CMKLR1, CNKSR2, CNKSR3,
CNOT7, CNTLN, CNTNAP1, COG2, COG5, COL19A1, COL21A1, COL8A1, COMMD8, COPS6, CORO1A, COTL1, COX5A, CPA4, CPA5, CPM, CPNE5, CPNE8, CPSF7, CPXM2, CR2, CRACR2A, CREB3L1, CREB5, CRISP3,
CRLF3, CRMP1, CRTAM, CRTAP, CSK, CSMD1, CSRNP3, CT45A1, CT45A10, CT45A5, CTNNA2, CTNND2, CTSH, CXCR3, CYB5A, CYBRD1, CYFIP2, CYP1B1, CYP2B6, CYP2J2, CYP2R1, CYP2S1, CYP4V2, CYREN, CYSLTR2,
DARS2, DCAF1, DCAF13, DCAF4L2, DCAF6, DCAF7, DCLRE1C, DDHD2, DDI2, DDR2, DDX10, DDX11, DDX46, DDX60L, DECR1, DEF8, DENND11, DENND4B, DENND5B, DEPDC1, DGKB, DGKD, DGKI, DHCR24, DHDDS,
DHFR, DHX15, DHX37, DHX9, DIAPH1, DIAPH2, DIAPH3, DIS3L, DLC1, DLGAP1, DLGAP5, DMD, DNAH17, DNAH9, DNAJC10, DNAJC15, DNAJC7, DNAJC8, DNMT1, DOCK10, DOCK11, DOCK2, DOCK5, DOCK8, DOCK9,
DPEP2, DPEP3, DPH6, DPP3, DPY19L1, DROSHA, DSC3, DSG1, DSG2, DSG3, DST, DTD2, DTL, DTNBP1, DTWD2, DTX1, DTYMK, DUSP22, DUSP6, DUT, DYRK2, DZIP1, E2F1, E2F2, E2F4,
E2F8, ECPAS, EDRF1, EED, EEPD1, EFCAB9, EFNA5, EFNB2, EFR3A, EGFR, EGLN3, EGR3, EHD4, EHHADH, EIF2AK2, EIF2AK3, EIF4G3, ELAVL4, ELL2, ELMO1, ELOC, ELP2, EMC10, EML1, EML4,
ENTPD1, ENTPD2, EPHB1, EPHX2, EPS15, ERAP1, ERBIN, ERC1, ERGIC1, ERGIC2, ERICH5, ESAM, ESCO2, ETS1, ETV1, ETV4, EVC, EVI2A, EVI2B, EXO1, EXO5, EXOC2, EXOC4, EXOSC10, EXOSC9,
EXTL2, F13A1, F8A2, F8A3, FABP5, FADS2, FAF1, FAM111A, FAM111B, FAM174B, FAM234B, FANCA, FANCI, FARP1, FARS2, FARSB, FAT4, FBN2, FBXO46, FCHSD2, FCMR, FDFT1, FDXACB1, FEN1, FERMT1,
FERMT3, FERRY3, FGD2, FGD4, FGD6, FHIP1A, FIRRM, FKBP15, FLII, FLNA, FLT1, FMNL3, FMR1, FN1, FNBP1, FNDC10, FOXA2, FOXD4L6, FOXE1, FOXM1, FOXN3, FOXO1, FPGS, FRAS1, FREM1,
FRK, FRMD4A, FSCN1, FSD1L, FSTL3, FSTL5, FTO, FUBP1, FUT7, FUT8, FXN, FXYD2, G3BP1, GABRA4, GABRA5, GABRG3, GABRQ, GALNT1, GALNT10, GALNTL6, GAPVD1, GAREM1, GAS7, GATA4, GATAD2A,
GBA3, GCA, GCFC2, GFOD1, GGA2, GGH, GHR, GIMAP2, GIMAP4, GIMAP6, GIMAP7, GINS1, GINS2, GINS3, GIT2, GJA3, GLCCI1, GLIS3, GLRX3, GLS2, GMDS, GMIP, GNA12, GNAI2, GNAQ,
GNAS, GNG7, GNL3L, GOLGA3, GPAT2, GPC4, GPC5, GPCPD1, GPHN, GPNMB, GPR137B, GPR15, GPR25, GRAMD2B, GRAP, GRAP2, GRB10, GRIK4, GRIN2A, GRK2, GRK3, GRK6, GSR, GSTT1, GTF2I,
GTF3A, GTSE1, GUCY1B1, H1-0, H1-3, H1-5, H2AC11, H2AC12, H2AC14, H2AC25, H2AC4, H2AX, H2AZ2, H2BC13, H2BC14, H2BC15, H2BC17, H2BC18, H2BC26, H2BC4, H2BC5, H2BC9, H3C13, H3C7, H3Y1,
H4C15, HACD4, HADHA, HAT1, HAUS1, HAUS2, HCK, HCST, HDAC1, HDAC9, HDHD5, HEATR3, HEATR5B, HECW2, HELLS, HENMT1, HERC2, HERC4, HIVEP1, HIVEP3, HJURP, HLA-DMB, HLA-DQB2, HLA-DRB3, HLA-DRB5,
HLTF, HMGCS1, HMGN3, HMGN5, HMMR, HMX2, HNRNPA2B1, HNRNPA3, HNRNPD, HNRNPH3, HNRNPM, HNRNPR, HNRNPU, HOMEZ, HOXB13, HOXC11, HP1BP3, HPRT1, HRNR, HS2ST1, HS3ST1, HS3ST3B1, HSD17B4, HSH2D, HSPA12A,
HTR1B, HUS1, HYLS1, ICA1, ICOS, IER2, IFI27, IFI30, IFI35, IFITM2, IFT25, IGF2BP3, IGFBP3, IKZF1, IKZF2, IKZF3, IL10RA, IL12RB2, IL18, IL18BP, IL18R1, IL19, IL2RB, IL2RG, IL32,
IL3RA, IL9R, ILDR2, INCENP, INPP4B, INPP5B, INPP5D, INTS10, INTS13, INTS15, INTS2, INTS8, INVS, IQCJ-SCHIP1, IQGAP2, IQSEC1, IRF4, IRF6, IRF7, IRF8, IRS1, ISOC2, ISX, ITGA4, ITGA5,
ITGAD, ITGAL, ITGB2, ITGB3, ITGB7, ITM2B, ITPR1, ITPR2, ITSN1, JADE2, JAG1, JAK2, JAKMIP2, JCHAIN, JPT1, KAZN, KCNA3, KCNAB2, KCNJ12, KCNJ2, KCNJ3, KCNQ5, KCTD12, KDM1B, KDM2A,
KDM4C, KHDRBS3, KIAA0319L, KIAA0513, KIAA1217, KIAA1549L, KIAA1671, KIF11, KIF14, KIF18B, KIF20A, KIF23, KIF26B, KIF2C, KIF3B, KIF4A, KIF5C, KIFC1, KLF10, KLF12, KLHL3, KLHL4, KLRD1, KMO, KMT2E,
KRT5, KRTAP7-1, KSR1, KYNU, L1TD1, L3MBTL4, LACC1, LAMA1, LAMA4, LAPTM5, LARS1, LAX1, LCN8, LCORL, LCP2, LDAH, LDHD, LEF1, LHFPL6, LHX2, LIMA1, LIMD1, LIMD2, LIMK1, LINGO2,
LIPH, LMBRD1, LMNB1, LOC102724971, LPCAT1, LPXN, LRBA, LRIG3, LRP12, LRRC20, LRRFIP1, LRRK1, LSP1, LTB, LY86, LY9, LYPLAL1, LYRM4, LYRM7, LYSMD2, LYST, LZTS1, MACROD2, MACROH2A1, MAGT1,
MALRD1, MALT1, MAML2, MAN2B1, MAP3K13, MAP3K2, MAP3K20, MAP3K21, MAP3K5, MAP3K9, MAP4, MAP4K1, MAP4K2, MAPK10, MAPK4, MAPKAP1, MARK1, MAST3, MAST4, MATR3, MB21D2, MCAM, MCC, MCM10, MCM3,
MCM4, MCM5, MCM7, MCTP1, MCTP2, MCUB, MDN1, MEF2A, MEF2C, MELK, MEMO1, MEOX1, METAP2, METTL3, METTL8, MFAP3L, MGAT5, MICAL1, MICU2, MIDEAS, MIMS1, MIOS, MISP, MKNK2, MLC1,
MLLT10, MMP1, MMP16, MMP24OS, MMP7, MMRN1, MNDA, MNX1, MOB3A, MOSPD2, MOXD1, MPC1, MPZL1, MREG, MRPL30, MRPL48, MRPS27, MRTO4, MS4A1, MS4A6E, MS4A7, MSH2, MSL3B, MSN, MSR1,
MSRB3, MTARC2, MTCH2, MTDH, MTHFD1, MTHFD1L, MTMR9, MTREX, MTUS1, MTX3, MUC16, MUSK, MVK, MX1, MX2, MYB, MYBL2, MYCBP2, MYD88, MYEOV, MYH9, MYO10, MYO16, MYO1D, MYO1E,
MYOF, NAA15, NAALADL2, NAE1, NALF1, NBAS, NCAM2, NCAN, NCAPD2, NCAPD3, NCAPG, NCAPG2, NCAPH, NCKAP1, NCKAP5, NCOA1, NCOA2, NCOA7, NCOR1, NCR2, NDC80, NDFIP1, NDRG1, NDST4, NDUFAB1,
NDUFB6, NDUFV1, NEDD4L, NEK6, NEMP2, NFATC2, NFIB, NID1, NIN, NINL, NIPAL3, NISCH, NKAIN2, NLGN4X, NLRP7, NME8, NOC3L, NOG, NOL9, NOP58, NOTCH1, NPDC1, NPTN, NR2C2, NR2F2,
NRAS, NRCAM, NRDC, NRM, NRP1, NRXN3, NSD2, NTNG2, NTRK2, NUDT3, NUFIP1, NUP133, NUP155, NUP210, NUP43, NUP62, NUP93, OAS1, OAS2, OAS3, OCA2, OGDH, OGG1, OIP5, OLAH,
OR1N1, ORAI2, OSTF1, OTUD7B, P2RY1, P3H2, PABPC4, PACS1, PAFAH1B1, PAGE5, PAICS, PALM2AKAP2, PALS2, PAPOLA, PARM1, PARN, PARP1, PARVB, PATJ, PBRM1, PBX3, PCBP3, PCDH10, PCDHA6, PCDHB11,
PCDHGA11, PCDHGA12, PCDHGB5, PCDHGC3, PCF11, PCM1, PDCD6IP, PDE10A, PDE1C, PDE4D, PDE4DIP, PDGFC, PDLIM4, PDS5A, PEG10, PER2, PER3, PEX3, PFKM, PFN1, PGM1, PHF19, PHF21A, PHKB, PHYHIP,
PI4K2B, PIBF1, PICALM, PIEZO1, PIEZO2, PIK3C2B, PIK3R1, PINX1, PIP4K2A, PIP5K1B, PIP5K1C, PITPNA, PITX2, PKHD1L1, PKM, PKN1, PKP2, PLA2G4A, PLCG2, PLEKHA2, PLEKHG1, PLEKHG2, PLEKHH3, PLEKHO1, PLIN2,
PLK1, PLK4, PLSCR4, PLXNC1, PMP22, PMPCB, PMS2, POGZ, POLA1, POLD1, POLR2B, POT1, POU2AF1, POU2F3, POU3F1, POU4F1, PPEF1, PPFIBP1, PPIA, PPM1K, PPM1M, PPME1, PPP1CA, PPP1R10, PPP1R16B,
PPP1R21, PPP1R7, PPP2R2C, PPP3CB, PPP3CC, PPP6R1, PPP6R2, PPP6R3, PPWD1, PRAG1, PRC1, PRDM1, PRDM10, PRDM2, PRDX3, PREX1, PRG2, PRICKLE2, PRIM1, PRKAG2, PRKCB, PRKCD, PRKD3, PRKDC, PRMT1,
PRMT2IP, PRMT6, PRR11, PRR18, PRRC2C, PRRT3, PRSS16, PRXL2C, PSD3, PSD4, PSMA3, PSMA7, PSMB2, PSMC2, PSPC1, PTCH1, PTDSS1, PTGR1, PTK2, PTPN13, PTPN14, PTPN6, PTPN7, PTPRCAP, PTPRD,
PTPRE, PTPRG, PTPRK, PTPRM, PUM3, PUS7, PWP2, PXMP2, R3HDM1, RAB33B, RAB37, RAB3GAP1, RAB4A, RABGAP1, RABGAP1L, RACGAP1, RAD54L, RADX, RALGPS2, RANBP1, RAP1GDS1, RAPGEF1, RAPGEF2, RAPH1, RARA,
RASAL3, RASGRP3, RASSF2, RASSF3, RAVER1, RB1, RBBP4, RBBP7, RBBP8, RBBP9, RBFA, RBM14-RBM4, RBM26, RBM3, RBM38, RBM4, RBM47, RBMS1, RBMS3, RBMX, RCAN1, RCBTB2, RCC2, RCSD1, RDH11,
RECQL4, REG4, RESF1, RFC2, RFFL, RFLNB, RFTN1, RFX5, RGPD6, RGS16, RGS19, RGS2, RGS20, RHOBTB2, RHOF, RHOQ, RHPN2, RIGI, RIMBP2, RIMS1, RIN3, RIPK4, RNASE3, RNASE6, RNASEH2C,
RNASET2, RNF121, RNF152, RNF180, RNFT2, RNGTT, ROBO1, ROBO2, ROCK1, RORA, RORB, RPS6KA3, RPS6KA6, RPSA2, RPUSD4, RRAGD, RRM2, RSU1, RUMY1, RUNX3, S100A2, S100A4, S100PBP, S1PR1, SAMD4A,
SAMD5, SAMD9, SAMD9L, SASH3, SCAMP2, SCCPDH, SCIMP, SCIN, SCN3A, SCNN1B, SCPEP1, SDCCAG8, SDHAF2, SDR42E1, SELENOP, SEMA3A, SEMA3D, SEMA3E, SEMA4A, SEMA4D, SEMA5A, SEMA7A, SEMG1, SEPTIN10, SEPTIN2,
SEPTIN6, SEPTIN7, SERPINA4, SERPINA9, SERPINB1, SERPINB9, SETBP1, SETX, SF1, SF3B1, SFMBT2, SFPQ, SFR1, SFRP1, SFXN1, SGMS1, SGMS2, SGO2, SGPP2, SH2B3, SH2D3C, SH3BGRL3, SH3D19, SH3PXD2A, SH3RF3,
SH3TC1, SHC3, SHCBP1, SHTN1, SIPA1L1, SIPA1L3, SIX3, SKA1, SKA2, SLAIN1, SLAMF6, SLAMF8, SLBP, SLC12A6, SLC12A7, SLC12A8, SLC16A7, SLC16A9, SLC1A4, SLC25A12, SLC25A17, SLC25A37, SLC2A1, SLC2A9, SLC35D2,
SLC35F2, SLC35F3, SLC37A2, SLC38A3, SLC39A11, SLC43A2, SLC43A3, SLC44A2, SLC46A3, SLC4A2, SLC4A3, SLC6A20, SLC6A4, SLC7A2, SLC7A8, SLC9A8, SLCO5A1, SLF2, SLIT3, SMAD1, SMARCA2, SMARCC1, SMCHD1, SMIM14, SMIM22,
SMOC2, SMYD2, SNRPB, SNRPD2, SNX11, SNX19, SNX20, SNX29, SNX8, SNX9, SOCS2, SORBS1, SORBS2, SORL1, SOS1, SOX13, SOX5, SOX9, SP100, SP140, SPARC, SPART, SPCS1, SPCS2, SPECC1,
SPG11, SPOCK1, SPOCK2, SPRED1, SPRY4, SQLE, SRGAP2, SRMS, SRRM1, SRSF1, SRSF3, SRSF7, SS18, SSTR2, SSU72, SSX1, ST3GAL1, ST3GAL2, ST3GAL6, STAC, STAMBPL1, STAP1, STAP2, STAT1, STC2,
STIL, STIM1, STK10, STK17A, STK32B, STK38, STK39, STK4, STK40, STMN1, STRN, STXBP6, SUB1, SULF2, SUSD3, SVIL, SWAP70, SYDE2, SYNC, SYNE1, SYNE3, SYNRG, SYS1, TAC4, TACC1,
TACC3, TAF15, TAF1B, TAF6L, TAOK3, TAPBPL, TARDBP, TAS2R39, TATDN2, TBC1D10C, TBC1D30, TBC1D5, TBC1D8B, TBC1D9, TBL1XR1, TBX21, TC2N, TCF7, TCL1A, TDP1, TEAD1, TEC, TENM2, TENM3, TENM4,
TENT5C, TFCP2, TFDP1, TFEB, TFF2, TFPI2, THEM5, THEMIS, THEMIS2, THOC2, THRAP3, THSD7B, TIAM1, TICRR, TIPE2, TK1, TLK1, TLN2, TLR10, TMBIM4, TMC6, TMC8, TMCC3, TMEM100, TMEM109,
TMEM126B, TMEM131L, TMEM132C, TMEM135, TMEM156, TMEM200A, TMEM244, TMEM273, TMEM63C, TMEM87B, TMEM97, TMOD2, TMPO, TMPRSS15, TMPRSS3, TMTC1, TMX3, TNFRSF10B, TNFRSF11A, TNFRSF13B, TNFRSF14, TNFRSF17, TNFRSF19, TNFRSF1A, TNFRSF1B,
TNFRSF21, TNFRSF8, TNFRSF9, TNFSF14, TNIK, TNNC1, TNNI1, TOP2A, TOP3A, TOX2, TOX4, TP53BP2, TP73, TPCN1, TPD52, TPM4, TPMT, TPO, TPRG1, TPST2, TPX2, TRA2A, TRAF3, TRAF3IP3, TRAM1L1,
TRAM2, TRAPPC10, TRAPPC8, TREM1, TREML2, TRERF1, TRIB2, TRIM2, TRIM37, TRIM44, TRIM49B, TRIM6-TRIM34, TRIM61, TRIO, TROAP, TRPC1, TRRAP, TSC22D1, TSHZ2, TSLIG1, TSPYL5, TTC27, TTC28, TTC31, TTC39C,
TTC7A, TTC9, TTLL10, TTR, TUBA1B, TUBA1C, TUBA4A, TUBB, TUBB4B, TUBG1, TUT7, TXNDC5, TYK2, TYRP1, U2AF2, UBA3, UBA6, UBA7, UBAC2, UBE2D2, UBE2E2, UBE2G1, UBE2J1, UBE2K, UBE2QL1,
UBE2V1, UBR5, UCK2, UEVLD, UFC1, UGGT2, UGT2B17, UHRF1, UNC13B, UNC13C, UNC93B1, USP28, USP37, USP48, USP6NL, USP7, USP8, UTP18, UTRN, UVRAG, UXT, VAV1, VAV2, VCAN, VCL,
VEZT, VOPP1, VPS13A, VPS13B, VPS36, VPS72, WASF3, WASHC3, WDFY3, WDFY4, WDHD1, WDR33, WDR46, WDR62, WDR76, WIPF1, WNK1, WNT10A, WNT6, WWC3, XK, XPO7, XYLT1, YARS1, YBX3,
YES1, YTHDC2, YWHAB, ZBED2, ZBTB1, ZBTB10, ZBTB32, ZC3H12C, ZC3H14, ZDHHC18, ZDHHC20, ZFAT, ZFHX4, ZFP28, ZFP36, ZFP69, ZGRF1, ZHX2, ZMIZ1, ZMYM3, ZMYND8, ZNF10, ZNF141, ZNF274, ZNF407,
ZNF462, ZNF516, ZNF521, ZNF544, ZNF549, ZNF587, ZNF608, ZNF638, ZNF652, ZNF714, ZNF804A, ZNF827, ZP4, ZRANB2, ZSCAN23, ZSWIM6, ZWINT, ZYG11A
